Silenced gene: RNF185
Species: Homo sapiens
Database: CM4AI KOLF21J CRISPRi Gene Perturbation Atlas, Harmonizome

Up-regulated genes (265):
OR52P1, FZD5, TCIM, PLGLB1, ASIC4, SYT2, GPR179, ECEL1, OR2A42, SPMIP10, CCNA1, CYP3A43, NHLRC1, PRRT4, SYNE3, COX7A1, ARHGAP36, ROPN1L, PNP, DHRS9, STAT4, NOTCH2NLB, KLK15, LMX1B, DENND11,
KLHL35, MAP4K4, DLX4, RPS6KB1, FABP9, TMEM278, RNASEL, UGT2B4, EEF1AKMT1, CD8A, NCAPD2, ABRA, ASPA, COX5B, TMPRSS4, BIN2, GHRH, PEAK3, KLK11, KIF5B, ANKRD30A, ASB5, C9orf152, PRR29, APOL6,
KCNJ9, SSNA1, F2, C1QTNF8, MEPE, CMC2, CYTL1, PCDHGB2, GDF7, SMIM5, OR10A4, ASIC3, SCRT1, ITPR3, NRTN, MAGEA2, CCR4, SDR9C7, WNT9B, OR52A5, EVPLL, TEKT5, EDN1, MANSC4, HAS1,
RIMKLA, LRRN4CL, CCR3, PLA2G4D, CNR2, KMT5C, P2RY13, GARIN1A, SHD, CDC42SE1, TTC21A, ERVV-1, ANKLE1, KRT10, STAB1, ZPLD1, GOLGA8R, H4C14, STING1, TNNI1, OXT, RBM24, EFCAB3, DDX60L, ACTL10,
ASCL2, SEPTIN14, SLC36A3, ARMCX5-GPRASP2, MUC5B, DEFB107B, DMRT3, SPANXB1, NPFF, WFDC9, RNF151, LATS2, RAF1, UBQLNL, UBE2U, GP1BB, RNASE1, CATSPERE, GLIS3, FOXD1, AGTR1, FGF9, C11orf16, EQTN, VSX2,
GBX2, ADORA3, PCDHB10, KRABD1, MYBPHL, RRS1, OR10A2, SOX3, ANKRD33B, TMEM129, PTCRA, EDAR, GH2, ST18, CCDC187, NPR3, CALHM1, PKIG, HLX, TPRX1, MEIG1, DCSTAMP, NPC1L1, NUPR1, P2RY6,
GABRR3, ERCC5, CFAP96, SPDYE6, ERGIC1, FUT5, KRT17, F2R, RGPD3, DDX53, PLPPR1, ZNF333, CCDC17, TM4SF1, SLC22A10, IL31RA, DGAT2L6, CDC42EP3, PGAM4, CARD10, ASCL1, BAAT, DEUP1, COL7A1, PCDHB6,
HNRNPA1L3, PTPN23, ST6GAL1, RHOXF2, NLRP6, CLDN2, KCNN3, BTG4, VPS37D, TMEM151A, LY86, ZNF232, ZFP92, ALOX15, AKNAD1, C5AR2, COL24A1, PCGF6, SPATA9, DCST1, TMPRSS7, ACSM1, POSTN, HBZ, ZDHHC22,
FOXC1, GEMIN2, PDE1B, SLC52A1, FUT6, SLC4A7, PMPCA, DDI2, ZMYND15, MAP1LC3C, TPST1, CHRM4, CPXM1, ZNF260, SLURP2, BTBD16, HPGD, BRCC3, FGD3, HMGCLL1, HLA-DPA1, LYLDT1, GARS1, SPINK13, RPRML,
RTN4RL1, PABPC1L2B, PCDHA3, INHBC, SSB, GREP1, GPR75, SLC49A3, DYDC1, LOC124901449, SIAH3, TMEM119, CELF1, PLA2G5, CAPN9, TSGA13, MED15, OSTN, SLC17A8, ETV3L, PF4, LHX2, STRA8, PMFBP1, FGF4,
DNAH8, APLN, C1orf105, GLRA3, GCSH, TEX53, EHF, SMS, SAMD5, NCOA4, C2CD4A, TAS2R46, SRGAP3, TRIM10, PTPN11
